Organism: Homo sapiens
Source: Enrichr library RNAseq Automatic GEO Signatures Human
Set type: genes differentially expressed between conditions of a GEO RNA-seq study

Up-regulated or higher (250):
ABCA3, ABCD4, AC016739.2, AC099535.4, ADSS1, AL513122.2, AMACR, AMFR, AMPD2, ANGPTL4, ARHGEF4, ARL8A, ATG9B, ATOX1, ATP6V0A1, B3GAT3P1, BCL2L2-PABPN1, BEND5, BMS1P11, BRSK1, BTG1, C4orf36, CACNA1G, CALB1, CALCOCO1,
CAMK2G, CARS1, CCN2, CDC42P6, CHPF2, CLCA4, CMKLR2, COBL, COL5A1, COX8A, CPE, CRYAB, CSNK1D, CTXN1, CYP24A1, DDIT3, DDX5, DENND6B, DHCR24, DMPK, DNAAF9, DNAJB1, DNAJB4, DNAL4, DTX3,
DUSP1, DUSP10, DUSP4, EEF1A1P10, EEF1A2, EGR1, EIF1, EIF4EBP1, ELOB, ENC1, EPB41L4A, EPC1, EPGN, EPHA8, ERGIC3, FAM13B, FAM171A2, FAM3C2P, FER1L4, FGGY, FHIP1B, FOS, FOSB, FOXO4, FXYD3,
FYN, FZD7, GAB2, GABARAP, GABARAPL1, GPC4, GPR137B, GRB10, GRIA3, H1-2, H2BC12, H2BC4, H2BC5, H2BC8, H3P6, H4C8, HMGA1P8, HNRNPA1P51, HNRNPCP10, HTRA2, HYAL1, ID3, IFITM10, INPPL1, IPO13,
IQSEC1, IQSEC2, JAGN1, JUN, KANK1, KDM6B, KIAA0513, KLF6, KLHDC2, KRT4, KRTAP2-3, LRP1, LURAP1L, MAL, MAPRE3, MFSD11, MT1H, MTFR1L, NDST1, NEFL, NENF, NISCH, NMNAT2, NR1D1, NTNG2,
OGA, OSBPL9, OST4, PCDHGC3, PCYT1A, PHLDA3, PIEZO1, PLCG1, PLEKHM1P1, PLK2, PLXNB3, PMM1, PMP22, POLD4, PPP1R10, PPP1R3B, PPP1R3C, PRKG2, PRKRIP1, PRPSAP1, PSENEN, PTPRM, PTPRS, PXDC1, RAB6B,
RALGDS, RAPGEF2, RETREG1, RGL2, RND3, RNF7, ROMO1, RP1-182O16.1, RP11-109P14.8, RP11-126D17.1, RP11-28P17.3, RP11-293I14.2, RP11-295K3.1, RP11-30K9.7, RP11-381O7.3, RP11-51O6.1, RP11-551G24.2, RP11-651P23.4, RP11-717K11.2, RP13-104F24.1, RP5-1022E24.6, RP5-864K19.6, RP5-972B16.2, RPL17-C18orf32, RPL39P3,
RPLP1P11, RPSAP25, RRAGC, RTN2, RXRB, SAMD4A, SARS1, SCAND1, SCD5, SCEL, SDK1, SEC14L2, SEM1, SERPINE1, SGK1, SLC13A5, SLC22A5, SLC2A3P1, SLC35F3, SMOX, SMURF1, SNX17, SPEG, SPINK7, SPOCK1,
SQSTM1, SRP9P1, STX3, SUGCT, SUMO2P1, TBC1D10A, TBC1D20, TBL1Y, TCN1, TIMM8A, TIMP2, TMEFF1, TMEM120A, TMEM258, TMEM59, TMEM63B, TMEM63C, TMEM86A, TNFRSF10D, TNS1, TOM1, TP53I3, TP53INP2, TPM1, TRIO,
TRNAU1AP, TRPC4AP, TSC22D3, TSPAN1, TUBA1A, TUBA4A, TUBB2A, TXNDC17, UBA1, UBA52, UBAP1, UBE2O, USF1, USP30, VEGFB, VPS11, VPS53, WBP1, YPEL3, ZFAND3, ZNF432, ZNF608, ZNF622, ZNF841, ZSWIM8

Down-regulated or lower (250):
ACADM ACER3 ADAM8 AGPAT5 ANP32E AP5M1 ARHGAP11A ARHGAP18 ARL5A ASPM ATE1 ATF1 ATP13A3 ATP1B1 B4GALT6 BARD1 BCAP29 BMAL2 BPNT2 BRCA2 BRI3BP BRIP1 BRWD3 C18orf54 C21orf91
C4orf46 C5orf15 CARD10 CBX3 CD47 CDC25B CDC50B CDCA7 CDH13 CDK1 CDK17 CDT1 CENPQ CEP20 CEP78 CEP97 CFAP97 CHCHD4 CHEK1 CHRAC1 CISD2 CMTR2 COL16A1 COMMD8 CORO1A
CPNE3 CREB1 CXCL5 CXCL8 CYB5B CYCS CYP27B1 DBT DCPH1 DDX18 DEK DIMT1 DLAT DLL1 DNA2 DNAJC3 DNMT1 DRAP1 DUSP7 EFNB1 EIF1AX EIF2AK2 ELK3 EMB ENOPH1
EREG ERI1 EXOSC8 F3 FAM111A FAM111B FAM217B FAM241A FANCM FBXO30 FBXO5 FIRRM FOSL1 FOXN2 FST FSTL1 G2E3 G3BP1 GALNT3 GDAP1 GNPNAT1 GOLGA2P5 GPD2 GPR180 HACD3
HAUS2 HEPHL1 HNRNPH3 HPRT1 HRH1 IDH3A IFI16 IL17C IL1A IL1B IL6ST ITGAV KBTBD6 KCNJ15 KCNQ5 LBR LDHB LGR4 LIN7C LMNB2 LNPEP LRRC58 LYPLA1 MANEA MCCC2
MCTP2 MDFIC MICAL2 MINDY2 MIS18A MRPL3 MRPS30 MRPS35 MT-ATP6 MT-CO1 MT-CO2 MT-ND4 MTND2P28 MYO19 MZT1 NAPEPLD NBN NCEH1 NDUFA5 NEMP1 NIPAL1 NOL11 NOLC1 NPAT NRAS
NT5DC1 NUDT15 NUDT21 NUP107 NUP43 NUP50 OSTM1 OTUD6B PAICS PAQR3 PCGF5 PCNP PDCD1LG2 PHACTR2 PI4K2B PIGK PIGW PKMYT1 PLEKHF2 PLS1 PM20D2 POLR1F POLR2M POLR3G PPAT
PRDX3 PRELID3B PRIM2 PROCR PRORP PRPS2 PRR14 PSMB9 PTBP3 RAB27A RAD21 RAD51AP1 REEP3 RFK RNF138 RPRD1A RWDD4 SDHAF3 SEMA3C SFT2D2 SFXN1 SGO2 SHLD2 SKA1 SLC25A22
SLC25A24 SLC5A3 SLC8A1 SOD2 SPCS3 SPOPL SPTSSA SRGAP2C STK26 SUMO3 SVIP SYPL1 TAP2 TCOF1 TERF1 TFAM TICRR TIFA TIMM21 TJP2 TMA16 TMED5 TMED7 TMEM33 TMTC3
TMX1 TMX3 TMX4 TNFAIP3 TNFRSF6B TNIP1 TP63 TPD52 TRIM59 TRMT1L TRUB1 TSLIG3B TSNAX TTF2 TWF1 TWSG1 UCHL5 VHL WBP11 WDR36 XRCC5 ZBTB6 ZC3H12A ZDHHC20 ZWILCH

Gene list: Hyperfractionated Irradiation Hfrt Preps GSE112686 2
Study: GSE112686
